Set: Larotrectinib sulfate_SW 1271
Species: Homo sapiens
Database: Harmonizome dataset Tahoe Therapeutics Tahoe 100M Perturbation Atlas
Description: Larotrectinib sulfate perturbation in SW 1271 cell line (Tahoe Therapeutics)
Set type: drug perturbation
Association: gene-drug perturbation associations by differential expression of gene following drug perturbation
Measurement: gene expression by RNA-seq

Increased expression (100):
- VIM (vimentin)
- HNRNPA2B1 (heterogeneous nuclear ribonucleoprotein A2/B1)
- HSP90AA1 (heat shock protein 90 alpha family class A member 1)
- NAP1L1 (nucleosome assembly protein 1 like 1)
- GBE1 (1,4-alpha-glucan branching enzyme 1)
- HNRNPU (heterogeneous nuclear ribonucleoprotein U)
- MYH9 (myosin heavy chain 9)
- CEP250 (centrosomal protein 250)
- SLC2A3 (solute carrier family 2 member 3)
- APOLD1 (apolipoprotein L domain containing 1)
- CENPF (centromere protein F)
- CANX (calnexin)
- APLP2 (amyloid beta precursor like protein 2)
- TRIO (trio Rho guanine nucleotide exchange factor)
- TBC1D5 (TBC1 domain family member 5)
- CDCP1 (CUB domain containing protein 1)
- TPX2 (TPX2 microtubule nucleation factor)
- PABPC1 (poly(A) binding protein cytoplasmic 1)
- SET (SET nuclear proto-oncogene)
- PALM2AKAP2 (PALM2 and AKAP2 fusion)
- HSPA8 (heat shock protein family A (Hsp70) member 8)
- PYGL (glycogen phosphorylase L)
- BHLHE40 (basic helix-loop-helix family member e40)
- SOD2 (superoxide dismutase 2)
- MKI67 (marker of proliferation Ki-67)
- SPTBN1 (spectrin beta, non-erythrocytic 1)
- OGA (O-GlcNAcase)
- TOP2A (DNA topoisomerase II alpha)
- SCD (stearoyl-CoA desaturase)
- KMT2C (lysine methyltransferase 2C)
- DNER (delta/notch like EGF repeat containing)
- AKAP13 (A-kinase anchoring protein 13)
- BASP1 (brain abundant membrane attached signal protein 1)
- SMC4 (structural maintenance of chromosomes 4)
- PNISR (PNN interacting serine and arginine rich protein)
- UBE2O (ubiquitin conjugating enzyme E2 O)
- HNRNPH1 (heterogeneous nuclear ribonucleoprotein H1)
- PDE4D (phosphodiesterase 4D)
- TAB2 (TGF-beta activated kinase 1 (MAP3K7) binding protein 2)
- PIKFYVE (phosphoinositide kinase, FYVE-type zinc finger containing)
- ZNF292 (zinc finger protein 292)
- XPO1 (exportin 1)
- MAP2K1 (mitogen-activated protein kinase kinase 1)
- CALR (calreticulin)
- TNPO1 (transportin 1)
- KIF5B (kinesin family member 5B)
- ABL1 (ABL proto-oncogene 1, non-receptor tyrosine kinase)
- RBM26 (RNA binding motif protein 26)
- NPM1 (nucleophosmin 1)
- NUP58 (nucleoporin 58)
- TRIP12 (thyroid hormone receptor interactor 12)
- SERINC1 (serine incorporator 1)
- PRELID2 (PRELI domain containing 2)
- TBC1D8 (TBC1 domain family member 8)
- CTNNA1 (catenin alpha 1)
- HNRNPA1 (heterogeneous nuclear ribonucleoprotein A1)
- NCAPD2 (non-SMC condensin I complex subunit D2)
- RPS3 (ribosomal protein S3)
- ZBTB1 (zinc finger and BTB domain containing 1)
- CKAP5 (cytoskeleton associated protein 5)
- FNDC3B (fibronectin type III domain containing 3B)
- PTPN14 (protein tyrosine phosphatase non-receptor type 14)
- BRIP1 (BRCA1 interacting DNA helicase 1)
- RB1CC1 (RB1 inducible coiled-coil 1)
- CTNNB1 (catenin beta 1)
- ANLN (anillin, actin binding protein)
- PPP6R3 (protein phosphatase 6 regulatory subunit 3)
- NUMA1 (nuclear mitotic apparatus protein 1)
- AKT3 (AKT serine/threonine kinase 3)
- ANP32B (acidic nuclear phosphoprotein 32 family member B)
- PTGES3 (prostaglandin E synthase 3)
- TOP2B (DNA topoisomerase II beta)
- PITPNC1 (phosphatidylinositol transfer protein cytoplasmic 1)
- PPP1R12A (protein phosphatase 1 regulatory subunit 12A)
- PRR11 (proline rich 11)
- EPRS1 (glutamyl-prolyl-tRNA synthetase 1)
- MIB1 (MIB E3 ubiquitin protein ligase 1)
- MINDY2 (MINDY lysine 48 deubiquitinase 2)
- RNF145 (ring finger protein 145)
- EIF4G1 (eukaryotic translation initiation factor 4 gamma 1)
- ITGA2 (integrin subunit alpha 2)
- RPL7 (ribosomal protein L7)
- NBAS (NBAS subunit of NRZ tethering complex)
- UBR5 (ubiquitin protein ligase E3 component n-recognin 5)
- MAP3K2 (mitogen-activated protein kinase kinase kinase 2)
- RPL23 (ribosomal protein L23)
- SNX14 (sorting nexin 14)
- NCKAP1 (NCK associated protein 1)
- MYEF2 (myelin expression factor 2)
- NUCKS1 (nuclear casein kinase and cyclin dependent kinase substrate 1)
- LCORL (ligand dependent nuclear receptor corepressor like)
- NAMPT (nicotinamide phosphoribosyltransferase)
- LRRFIP2 (LRR binding FLII interacting protein 2)
- ZNF670 (zinc finger protein 670)
- KMT2A (lysine methyltransferase 2A)
- VPS13A (vacuolar protein sorting 13 homolog A)
- FLNA (filamin A)
- PRRC2B (proline rich coiled-coil 2B)
- SEPTIN9 (septin 9)
- HNRNPR (heterogeneous nuclear ribonucleoprotein R)

Decreased expression (100):
- GAPDH (glyceraldehyde-3-phosphate dehydrogenase)
- PHLDB2 (pleckstrin homology like domain family B member 2)
- ZC3HAV1 (zinc finger CCCH-type containing, antiviral 1)
- LOC112694756 (uncharaterized LOC112694756)
- TMSB10 (thymosin beta 10)
- RIGI (RNA sensor RIG-I)
- ZSWIM6 (zinc finger SWIM-type containing 6)
- IGF2 (insulin like growth factor 2)
- LDHA (lactate dehydrogenase A)
- EGR1 (early growth response 1)
- TPT1 (tumor protein, translationally-controlled 1)
- DSCAM (DS cell adhesion molecule)
- SAMD4A (sterile alpha motif domain containing 4A)
- POLR2A (RNA polymerase II subunit A)
- MBNL2 (muscleblind like splicing regulator 2)
- NCEH1 (neutral cholesterol ester hydrolase 1)
- SEMA3A (semaphorin 3A)
- SLC38A2 (solute carrier family 38 member 2)
- NEDD4L (NEDD4 like E3 ubiquitin protein ligase)
- NALCN (sodium leak channel, non-selective)
- OSMR (oncostatin M receptor)
- AP3B1 (adaptor related protein complex 3 subunit beta 1)
- INTS6 (integrator complex subunit 6)
- ANXA2 (annexin A2)
- B2M (beta-2-microglobulin)
- EXT1 (exostosin glycosyltransferase 1)
- FUS (FUS DNA/RNA binding protein)
- TM4SF1 (transmembrane 4 L six family member 1)
- HERC4 (HECT and RLD domain containing E3 ubiquitin protein ligase 4)
- IGFBP3 (insulin like growth factor binding protein 3)
- SIPA1L3 (signal induced proliferation associated 1 like 3)
- ACTG1 (actin gamma 1)
- ABL2 (ABL proto-oncogene 2, non-receptor tyrosine kinase)
- BCAR3 (BCAR3 adaptor protein, NSP family member)
- FMN1 (formin 1)
- IARS1 (isoleucyl-tRNA synthetase 1)
- JUN (Jun proto-oncogene, AP-1 transcription factor subunit)
- NFKBIA (NFKB inhibitor alpha)
- H3-3B (H3.3 histone B)
- IGF2BP3 (insulin like growth factor 2 mRNA binding protein 3)
- ELL2 (elongation factor for RNA polymerase II 2)
- SASH1 (SAM and SH3 domain containing 1)
- GLG1 (golgi glycoprotein 1)
- MARK3 (microtubule affinity regulating kinase 3)
- NDRG1 (N-myc downstream regulated 1)
- BPTF (bromodomain PHD finger transcription factor)
- RBMS1 (RNA binding motif single stranded interacting protein 1)
- SMCHD1 (structural maintenance of chromosomes flexible hinge domain containing 1)
- REV3L (REV3 like, DNA directed polymerase zeta catalytic subunit)
- SENP6 (SUMO specific peptidase 6)
- IL1RAP (interleukin 1 receptor accessory protein)
- NAV3 (neuron navigator 3)
- APBB2 (amyloid beta precursor protein binding family B member 2)
- POTEF (POTE ankyrin domain family member F)
- ARIH1 (ariadne RBR E3 ubiquitin protein ligase 1)
- ERC2 (ELKS/RAB6-interacting/CAST family member 2)
- MT2A (metallothionein 2A)
- VCL (vinculin)
- AFF4 (ALF transcription elongation factor 4)
- SLC36A4 (solute carrier family 36 member 4)
- OXSR1 (oxidative stress responsive kinase 1)
- PRSS23 (serine protease 23)
- EFNA5 (ephrin A5)
- ELOF1 (elongation factor 1)
- SVIL (supervillin)
- FNDC3A (fibronectin type III domain containing 3A)
- PTMA (prothymosin alpha)
- TANC2 (tetratricopeptide repeat, ankyrin repeat and coiled-coil containing 2)
- ABTB2 (ankyrin repeat and BTB domain containing 2)
- ZBTB20 (zinc finger and BTB domain containing 20)
- MBNL1 (muscleblind like splicing regulator 1)
- NABP1 (nucleic acid binding protein 1)
- UGCG (UDP-glucose ceramide glucosyltransferase)
- RBM39 (RNA binding motif protein 39)
- BMPR2 (bone morphogenetic protein receptor type 2)
- COPB1 (coat protein complex I subunit beta 1)
- MAP4K4 (mitogen-activated protein kinase kinase kinase kinase 4)
- SERPINE2 (serpin family E member 2)
- RPLP1 (ribosomal protein lateral stalk subunit P1)
- ATP1B3 (ATPase Na+/K+ transporting subunit beta 3)
- RAB7A (RAB7A, member RAS oncogene family)
- ANKRD28 (ankyrin repeat domain 28)
- PAFAH1B1 (platelet activating factor acetylhydrolase 1b regulatory subunit 1)
- HSPA5 (heat shock protein family A (Hsp70) member 5)
- SEMA3C (semaphorin 3C)
- NF1 (neurofibromin 1)
- ERO1A (endoplasmic reticulum oxidoreductase 1 alpha)
- PLEK2 (pleckstrin 2)
- TAF2 (TATA-box binding protein associated factor 2)
- GNB1 (G protein subunit beta 1)
- VDAC1 (voltage dependent anion channel 1)
- CD2AP (CD2 associated protein)
- UBE2Z (ubiquitin conjugating enzyme E2 Z)
- LPP (LIM domain containing preferred translocation partner in lipoma)
- ZBTB38 (zinc finger and BTB domain containing 38)
- SRGAP1 (SLIT-ROBO Rho GTPase activating protein 1)
- DIP2B (DIP2 acetate--CoA ligase B (putative))
- UBE2E2 (ubiquitin conjugating enzyme E2 E2)
- RPS13 (ribosomal protein S13)
- TBCA (tubulin folding cofactor A)
